# LP-99

Organism: Homo sapiens
Source: Enrichr library LINCS L1000 Chem Pert Consensus Sigs
Set type: genes differentially expressed after treatment with a drug or compound
Resource: https://maayanlab.cloud/sigcom-lincs/#/Download

Up-regulated or higher (243):
ABCC3, ABCC4, ABCG2, ACTN1, ADAMTS1, ADD3, ALCAM, ALDH5A1, ALOX5AP, AMIGO2, ANXA1, ANXA3, AQP4, ASNS, ATF3, ATXN1, BAD, BCL3, BIK, BIRC3, BPGM, BST2, CA12, CA2, CAMK2N1,
CAV2, CCDC91, CCNB1IP1, CD1E, CD3E, CD99, CEBPG, CETN2, CHAC1, CHI3L1, CHI3L2, CITED2, CKS2, CLEC11A, CLGN, CLU, CNPY3, CNTN1, COCH, COG7, COL4A5, COL4A6, COX11, CPM, CSTA,
CTSH, CX3CL1, CXCL5, CYP24A1, CYP4B1, DCTN3, DDOST, DEFB1, DEPP1, DIRAS3, DKK1, DNAJC12, DNASE2, DNM1L, DRC8, DRC9, DUSP10, EFCAB11, EIF2S2, EIF3I, ENTPD1, ERGIC2, EYA2, F13A1, F2R,
FAM111A, FBXO11, FGB, FGG, FJX1, FLRT3, FNBP1, FTH1, GABRA5, GABRP, GFAP, GLG1, GNS, GPI, GPR37, GPRC5B, GRB7, GREB1, GSDME, GSTM3, GSTP1, GULP1, HACD1, HDAC9, HGF,
HOMER3, HOXB2, HPGD, IER2, IGFBP2, IL18, IL1RAP, JAG1, KCNJ2, KCNMB1, KCNN2, KLHL24, KLK10, KLK11, KLK5, KLK6, KMO, KRT14, KRT15, KRT17, KRT19, KRT7, KRT81, KYNU, LAMB3,
LAMC2, LAMP3, LAPTM4B, LBH, LGALS2, LGSN, LHFPL6, LMO4, LRP12, LTA4H, LTF, LY75, MAGEA6, MALL, MBNL2, MEIS1, MICAL2, MLF1, MMP10, MMP12, MMP7, MNS1, MPHOSPH8, MPO, MRPS16,
MSMB, MYB, MYBPC1, NBEA, NIPSNAP2, NKX3-1, NLRP2, ODC1, OGFOD3, PADI2, PAPSS1, PCCB, PCNA, PEX6, PFN2, PIK3CB, PKIG, PLCB1, PLGRKT, PLIN3, PRNP, PROM1, PRPF4, PRSS21, PSAP,
PSPH, PTGS2, PTHLH, PUF60, QRSL1, RAB38, RAB40B, RAMP1, RARRES1, RELB, RESF1, RGS20, RPS4Y1, RPS5, RRAS, RRM2, S100A7, S100A8, S100A9, SCN3A, SELE, SH3YL1, SHTN1, SINHCAF, SLC39A4,
SLC4A1, SLC7A11, SLC7A7, SLPI, SMYD2, SOAT1, SOCS3, SOD2, SPA17, SRC, SSX2IP, STAR, STAT3, STEAP1, STK3, SYNM, TACSTD2, TAX1BP3, TBCB, TERF2IP, TFDP2, TFPI, TFRC, TGFB2, THAP10,
TM4SF20, TMEM231, TNFAIP2, TNFAIP3, TNFAIP8, TNFSF10, TP63, TRAM1, TRAPPC3, TRIM16, TSC22D1, TSPYL5, TUBA1A, TYMS, WT1, XK, ZNF32, ZSCAN18

Down-regulated or lower (246):
ABCA8, ABHD2, ACAA2, ACKR3, ACSL1, ADCY9, ADH1B, ADH1C, ADIPOQ, ADIPOR2, ADIRF, AGR2, AKR1C1, ALB, ALDH1L1, ANGPTL4, ARF4, ASPH, ASPN, ATP10A, ATP10B, AZGP1, BZW1, C1QTNF3, C4BPB,
CACNA2D2, CASP2, CCDC86, CCL4, CCND2, CD36, CD74, CDO1, CEACAM5, CEACAM6, CFD, CGA, COL10A1, COL14A1, COL16A1, COL5A2, COLEC12, COMP, COPS7A, CPE, CPS1, CRABP2, CRISPLD2, CTSZ, CXCL12,
CXCL14, CYFIP2, CYTIP, DACH1, DACT1, DCN, DDX21, DDX39A, DEFA5, DHRS2, DNAJC2, DPYSL3, DSE, DUOX2, ECM1, EGFL6, EIF5A, ELN, ENPP1, EPB41L3, EPHB2, ERG, FABP1, FABP4, FAP,
FBXL7, FGF13, FGFR1, FHL1, FMOD, FRZB, G0S2, GAL, GAREM1, GAS1, GLS, GLT8D2, GNAS, GNL3, GOLGA8H, GPC3, GPC4, GPR171, GPX1, GPX3, GREM1, GSTA1, HK2, HLA-DPA1, HLA-DPB1,
HMG20B, HMGCS2, HNRNPA3, HYAL1, IFI44, IFITM3, IFRD2, IGF1, IMPDH1, INHBA, IRF8, ITGB7, ITGBL1, ITIH5, JMJD6, KANK1, KCNS3, KIF5B, KLF2, KRT20, L1TD1, LGALS4, LOX, LPL, LPXN,
LRRC17, LYPD3, LYZ, MAF, MAMLD1, MAP7, MCF2L, MECOM, MFAP2, MFAP4, MFAP5, MGLL, MLF2, MMP2, MN1, MSANTD2, MT1E, MT1M, MUC2, NANOG, NAV2, NBL1, NDUFAF3, NEBL, NECAP1,
NFATC3, NINJ2, NOP2, NPTX2, NR4A2, NSMF, NUAK1, PCK1, PCOLCE, PCSK1, PCSK1N, PDE4A, PDGFRA, PDGFRL, PDZRN3, PLA2G2A, PLIN1, PLIN2, PON3, PPARG, PPP2R1B, PRKAR2A, PRRC2C, PTGIS, PTPRD,
PTPRN2, PUS7, RAB11FIP5, RARRES2, RBP4, REG1A, REG3A, RET, RGS1, RGS5, RHBDF2, RHOBTB3, S100P, SATB2, SCAF4, SCD5, SCGN, SCUBE2, SDC2, SEMA5A, SEMA6A, SERPIND1, SERPINF1, SETD6, SFRP4,
SH3BGRL3, SH3BP4, SHOX2, SLC19A2, SLC2A10, SLC35D1, SLC38A1, SLC39A6, SLC7A8, SLCO4A1, SLIRP, SMAD7, SNAI2, SOWAHC, SPG11, SPINK1, SPINK4, SPON1, SPRY2, STK10, SUCO, TARDBP, TASOR2, TBC1D16, TCN1,
TFF1, TFF3, TGFBI, THBS4, TIMM17B, TIMP3, TMEM176A, TMEM45A, TNC, TNFAIP6, TPI1, TRAF5, TRIP6, TSC22D2, TWIST1, TXNDC9, TYROBP, USP7, WASHC4, XYLT1, ZBTB20
